Organism: Homo sapiens
Source: Harmonizome dataset LINCS L1000 CMAP Signatures of Differentially Expressed Genes for Small Molecules
Set type: small molecule perturbation
Association: gene-small molecule associations by differential expression of gene following small molecule perturbation
Measurement: gene expression by L1000 assay

Increased expression (90):
1060P11.3, ABCG1, AKR1C1, AKR1C2, AKR1C3, ANXA1, APOC1, ASNS, ATF3, ATF4, BAG3, BAMBI, BLNK, C1QB, CAV1, CD44, COMT, CXCL8, DDIT3, DNAJB1, DNAJB4, DUSP6, ECM1, EMC3, EPRS1,
FCER1G, GADD45B, GCLM, GDF15, HACD1, HERPUD1, HMOX1, HSPA1A, HSPA6, HTR2B, IER5, IFRD1, JMJD6, LYZ, MAFF, MAPKAPK5, MCL1, ME1, MME, MNAT1, MYBPC1, N4BP2L2, NAMPT, NEAT1, NFKBIA,
NR4A2, NT5E, PADI2, PCCB, PDE4B, PDLIM5, PLK2, PPP1R15A, PSAP, REEP5, RGCC, RGS1, RGS10, S100A4, S100A8, S100P, SAP18, SERINC5, SLC7A11, SLC7A5, SOCS2, SQSTM1, SRGN, SRSF7, SVIL,
TGFA, TGFBI, TGFBR2, TIMP3, TIPARP, TMEM47, TPD52L1, TSEN2, TXNRD1, TYROBP, VEGFA, WNT5A, XIST, YBX3, ZBTB20

Decreased expression (67):
ADO, AKIRIN1, ARF3, BMP2, BST2, BTBD3, COL3A1, CPS1, CSNK2A1, CTTN, CXCL14, CYB561, DHRS1, DNALI1, DPYSL3, DSTN, EFNB2, EID1, FABP4, G0S2, GAL, GNB1, HOPX, IFI6, IGFBP5,
ITGBL1, KRT1, LGALS3BP, LRIG1, LYPLA1, MAF, MARCKSL1, MFHAS1, MICAL2, MMD, NDN, NDRG3, NELL2, PPIF, PRDX2, PSD3, PTP4A2, PTPRN2, RAP2A, RBP1, REC8, RNASE1, RPS4Y1, RTL8C, SCAND1,
SELENBP1, SELENOP, SOX11, SOX9, SPON1, SPRR1A, SST, SUB1, TMEM109, TNFSF10, TPPP3, TPSAB1, TPSB2, TXLNA, VCAM1, WFDC2, ZCCHC24

Gene list: BRD-K61829047_7b-cis_NCIH1836_6.0_h_10.0_um
